Cell-essential genes in KMS-11
Homo sapiens, BioGRID ORCS

Genes with a Scaled Bayesian Factor (BF) greater than 0 were identified as fitness genes (hits) for this cell line in this CRISPR screen. The modified BAGEL analysis computed gene-level BFs by the sgRNAs by averaging them instead of summing them. A 5% FDR threshold was used.

Cells: KMS-11 (Multiple Myeloma Cell Line)
Setup: Timecourse, 14 Days
Phenotype: cell proliferation
Library: Human CRISPR Library v.1.1 (CRISPRn, knockout, Cas9)
Format: Pool, negative selection
Genes scored: 17995
Analysis: BAGEL
Hit criterion: Score.1 (Bayes Factor) > 0.0
Study: Behan FM (2019), PMID 30971826

Hits (1577):
ISY1-RAB43, POLR2K, ALG1L1P, EIF3B, RPL23A, RPL36, RPP21, RPL12, HNRNPK, VCX2, ARIH1, IPO11, SF3B2, BUB3, LSM5, RHOQ, HAUS1, ALG2, TAF6, DDX20, MCM7, TOP2A, ERVW-1, YJU2, RBX1,
HAUS6, SRSF1, NCBP1, ANAPC1, PRMT1, BRD4, ATP6V1A, ISCU, TAF13, RCC1, RPL13A, GTF2A2, DNM2, SRSF7, TSR1, WDR77, SEH1L, SKIC8, ATP2A2, RPL36A, POLR2C, PSMD11, COPS5, TRAPPC1, LSM2,
WDR18, PRPF19, DARS1, CDC7, MAT2A, PUF60, PSMC3, PSMC2, PSMB3, PSMA7, PSMA3, PSMA2, PRPF38A, PRELID1, PPWD1, POLR2G, POLR2A, POLD1, PKMYT1, PHF5A, PHB2, PHB1, PCNA, NUP88, NPIPA5,
SNU13, NAA50, MED6, MED20, MED11, MCL1, MARS1, MAF, LYRM4, LSM3, LRR1, LCE1E, KIF11, IRF4, IMP3, IARS1, HSPA9, HMGCS1, H2BC15, H2BC7, H2BC3, HINFP, FAM86B1, ERCC3, EIF5A,
EIF1AX, EEF2, DYNLRB1, DHX33, DHFR, DHDDS, DDX56, DDX39A, DAD1, CTDP1, CSE1L, CPSF3, CKAP5, CDK1, CDC27, CCNK, CBFB, BCL2L2-PABPN1, ATP6V0C, ABCE1, YRDC, XRCC6, XAB2, WEE1, WDR33,
VCP, UBL5, UBE2M, UBA52, POLR1F, TUBB, THOC2, TBC1D3F, SUPT16H, SRSF3, SRP54, SPC24, SNRPG, SNRPF, SNRPE, SNRPD3, SNRPA1, SF3B5, SF3B3, SF1, RUVBL2, RTF2, RRM1, RPSA, RPS4X,
RPS3, RPS29, RPS28, RPS23, RPS21, RPS20, RPS15A, RPS15, RPS14, RPL5, RPL37A, RPL34, RPL32, RPL31, RPL3, RPL26, RPL23, RPL19, RPL18A, RPL15, RPL13, RGPD6, RAN, NUTF2, BIRC5,
RPS7, TUBGCP4, SEC13, RPL8, POLR2B, SRSF2, DTL, UBE2I, INTS11, ATP6V0D1, RPS12, HSPA8, PLK1, MIS12, ANAPC10, ANAPC2, MCM3AP, H3C13, RPL11, PRPF8, GGPS1, SUPT5H, MED4, SNRPD1, MED22,
SF3A3, DBR1, POLR2F, RACK1, PAFAH1B1, SF3B6, RPA3, QARS1, AURKB, PLK4, YARS1, ARL2, PPIA, GPN2, CDC16, PSMA6, SMU1, RPS8, HNRNPU, MFAP1, NCBP2, SARS1, SNW1, FAU, EIF4E,
CAND1, RPL27A, PRMT5, CENPW, CRNKL1, CFL1, TICRR, VPS16, RPL30, RPAP1, DDX47, SMG6, LTO1, KIF23, DDX19A, PSMD2, RAD51C, ACTR10, ACTL6A, PSMD6, EIF4A1, PFN1, UXT, MAGOH, RANGAP1,
PPP4C, SNRNP200, SNRPB2, MED17, RRN3, RPS19, NELFCD, VARS1, COPS2, GTF2E2, NOP58, MYC, POLR2D, CPSF2, PTPN23, NEDD8, DDX54, COPB2, THOC3, CARS1, CIAO3, ERH, SS18L2, TRNT1, RPA1,
ORC6, GMPPB, RELB, CENPA, SPDL1, SPOUT1, RPS18, WDR70, TCP1, INTS9, ARCN1, GUK1, RPS16, PRC1, MED18, SACM1L, EIF4A3, SPC25, OGT, COPB1, PLGLB2, ADSL, CDC23, TARDBP, CDT1,
CNOT3, GPHRB, EEF1A1, WDR43, RNF20, CHEK1, RCL1, EIF3F, BCAS2, NUS1, OSGEP, PAK1IP1, SMAD7, DDB1, MED31, ATP6V1E1, PPIL1, UFD1, GRB2, NIFK, DNMT1, PMPCB, NAT10, GTF2E1, LUC7L3,
GINS4, POU2AF1, GTPBP4, SNAP23, PMF1-BGLAP, CWC22, NPLOC4, NSL1, EFTUD2, NOP16, RPF2, CDK6, MDN1, BRPF1, TADA2B, CHUK, DHX9, PSMG4, RPL7A, PRPF31, MED28, AQR, RBM17, RPL6, PCID2,
RPLP1, OGDH, EIF2B5, ATP6V1B2, RBMX, DMAP1, LSM7, CDC20, UBTF, SUZ12, DDX18, MED14, SSU72, PSMB4, NSF, TAF1, NEDD1, RHEB, POLR3B, DKC1, SBDS, TTC27, KIF18A, HAUS4, RASA2,
PSMA1, SOD2, TRAPPC3, SLU7, SAP30BP, SRSF11, WDR75, RPL22, TUBGCP3, UPF2, GINS2, NARS1, VPS25, RINT1, KEAP1, POLR1B, MED30, POLR3A, SNRPB, RPS11, SUPT4H1, CDK9, NAA15, PRPF38B, CHMP2A,
GAK, PKM, ANKLE2, YBX1, EIF6, RPS27A, GOLGA6A, XRN2, LSM4, AARS1, LAS1L, PSMB5, HJURP, TXNL4B, WBP1, TELO2, SNAPC3, BRF2, GPN1, RPL7, RPL38, AFG3L2, PRPF4, TTI1, GRPEL1,
TUT1, PSMC4, NIP7, EIF3D, ECD, DR1, RFC5, PRAMEF6, NUP155, PSMD12, CDK11A, CCT8, UTP4, GEMIN4, MCM2, CFLAR, RRS1, TRAPPC8, RPL21, THOC7, RASA4, ZNF217, USPL1, VCY, EXOSC7,
EXOSC6, GTF2B, SMNDC1, UTP6, DYNC1I2, MAD2L1, SNRNP70, CENPM, BAP1, GINS1, GGTLC2, NAPA, TAF1C, SLC16A1, EAPP, COPS8, SART3, USP39, COPS6, ZPR1, EIF1, SNRNP25, NFKB2, TUBGCP6, KARS1,
KRTAP5-10, ACTR8, TOMM22, RPS5, KAT8, ATR, MMS22L, GSPT1, BRD2, MED27, RFC3, FBXW11, PNN, SUPT6H, UTP20, GMPS, RPLP2, THOC5, USP17L5, HNRNPL, PFAS, MRPL34, EIF2B4, MED16, EIF3A,
POMP, DDX21, H2AC14, CCND2, DUT, PSMB2, RIOK1, SIN3A, PRPF40A, RABL2A, U2AF1, SRP19, ZNHIT2, PES1, NRDE2, MED24, FURIN, TSR2, IGBP1, DHX37, CCT6A, SMC1A, HSPE1, DICER1, SMC4,
TIMM13, THOC1, CCNH, RPLP0, EXOSC2, GNL3, WDR82, RBM10, CHAF1B, PGAM1, FCGR1A, RAE1, TUBA1B, HEATR1, MAK16, ARHGAP11B, ELAC2, SMARCB1, SAE1, WDR3, MED12, RBM14, PPIL4, ZBTB35, SEC61A1,
PDCD7, PGD, SRSF10, CTCF, RPA2, RBMXL1, DHX16, NUP160, CCNC, DIMT1, TAFAZZIN, TARS1, POLR3K, SMC6, RPL10A, DDOST, SSRP1, RACGAP1, YKT6, SYMPK, YPEL5, MYBBP1A, SNRPD2, SF3A1, DTYMK,
RBM25, PSMD3, NOP56, MBNL1, CCT7, UPF1, NUDT21, EXOSC4, FARSB, PRELID3B, STRAP, CDC45, VPS18, GARS1, HSP90B1, SNRNP27, PCYT1A, CDC37, PSMC6, STT3A, EIF2B2, TRAPPC2, PSMD14, EXOSC3, ELL,
VOPP1, RABGGTB, RNGTT, UTP15, NRBP1, SEC61G, HCFC1, TANGO6, ELOC, RRP9, NELFA, SDE2, MCM5, POLR2E, CSTF3, BUD23, UROD, POLR3F, NUDT4, LARS1, ATP1B3, PPP1R10, TOP3A, TUBG1, NUF2,
SLC25A3, TOPBP1, FNTA, EPRS1, NCAPH, CREBBP, USP5, PSMA5, NCAPG, POLR2I, RFC4, CENPN, SMC5, GEMIN5, HNRNPH1, DNAJC9, EXOSC9, TRMT112, H2AC17, ELOB, EIF3I, ATP1A1, CDK7, DDX6, XRCC5,
RUVBL1, TOP1, SNRNP35, ILF3, ETF1, ADSS2, DLST, PWP2, RPL14, RPS9, MED29, TXNL4A, PPP1CB, DDX10, CDC123, MVK, CRCP, SDHC, ATP6V1H, RBBP4, RRM2, RPL18, PSMD4, TAF10, CUL3,
NFRKB, NUP133, NGDN, EIF3CL, ANAPC5, BANF1, MTBP, RSL24D1, DHX15, CHERP, GTF2H1, NRF1, ZNF592, HAUS3, MED21, NELFB, NUDC, UBA3, PDPK1, SETD1A, FARSA, MTHFD1, U2AF2, PSMG3, CHMP4B,
HAUS5, CLNS1A, NAA20, ZMYND8, MYH9, RPP14, MCRS1, IPO13, KPNB1, CTNNBL1, TFIP11, WARS1, PTPN11, ERCC2, BCLAF1, COPA, SNRNP40, GPKOW, RPS13, IFITM3, SLC35B1, TP53RK, FCF1, NAA38, NUP50,
RBBP6, GTF2H4, CHORDC1, BYSL, POTEM, PDRG1, POLR2H, HAUS7, SF3A2, MED23, KMT2E, NDC80, POLR2L, SAP18, PAM16, RNPC3, SRBD1, INTS10, RRAGA, POLR1C, URI1, CDC26, SYVN1, PHAX, 729574,
IGF1R, PSMA4, SMC3, NOPCHAP1, TFRC, WDHD1, NAMPT, SYS1, PPIL2, KIF20A, RPP38, H2BC9, RNF4, WDR24, RIC1, TTC1, NVL, DSN1, RRP12, ALG11, DPH3, DDX49, PPP1CA, KRTAP4-11, RPL4,
SNAPC1, POLE2, SMS, EIF2S3, GTF2F2, SCFD1, PPP1R11, UTP18, SNUPN, VPS28, WDR12, TRIM28, ENY2, KIAA2013, CAD, COX17, ZNF705D, KIF4A, TPR, GTF2A1, UBA1, MFN2, ARMC7, IRF2, EEF1B2,
TAF1B, UBE4B, PSMB6, PLRG1, BRF1, MED26, PGAM4, PIK3CA, EFL1, SFSWAP, EIF2B3, NUBP1, AFG2B, LONP1, DYNC1H1, TSG101, CLTC, MTOR, PMF1, YAE1, NOL10, SLC4A7, TADA3, POLD2, RPL17,
ACTR2, DPY30, BUB1, MCM4, TRAPPC11, INTS2, TMED10, PIM2, GTF2H2C, NOL9, EIF2S1, NKAP, PCBP1, PELP1, NUP43, ATP6V1G1, NAA25, MTREX, LAMTOR3, THAP1, RIOK2, RPN1, RPF1, H2BC4, ELOF1,
SUDS3, TUBGCP2, MIOS, GTF2F1, MAX, PSMD1, SNAPC2, CAB39, GOLT1B, RPS24, TAF12, PSMC1, BCCIP, DHX36, RPL35, RPS10, RBBP5, MEF2D, STX18, RPS6, INTS15, PA2G4, RUNX2, PSMB7, LCE1F,
DEXI, PPAN, POTEJ, POGZ, SNAP29, OIP5, SMG1, ELL2, TPRKB, KDM5C, RBM19, NOC2L, MCM6, SAMM50, XRN1, BUD13, GAPDH, CDC5L, DCTN5, GBF1, LIMS4, COPS4, H2BC13, U2SURP, SLC7A6OS,
RNMT, WDR36, HDAC3, ATP2C1, SF3B4, MED10, FAM32A, BUD31, PSMD13, SLC2A1, KRR1, LIN52, TBCD, H2AC16, INTS4, MZT1, DNAJA3, UMPS, PABPN1, MPHOSPH10, COPE, POP5, SREK1, ACIN1, DCTN6,
RSL1D1, CSNK2B, EIF3M, ALYREF, RNF113A, PFDN2, COPG1, COG3, POLA2, IARS2, DNAJB6, SDAD1, GPS1, DBF4, NPAT, NSA2, CCT3, DDX46, TRPM7, TAF2, FUBP1, COXFA4, HEATR3, PLCG1, UBB,
TXN, PSMG2, EIF5AL1, TUBA1C, HMGA1, FBL, H2AB1, PSMB1, COPZ1, CTPS1, ANAPC4, FIP1L1, LGALS9C, TIMM44, NOL6, ATP5F1A, SNAPC5, MED9, SUPT20H, CDC73, HGS, KRTAP9-4, CENPK, EXOSC8, TAF7,
XCL1, MEPCE, DUXA, H2AC15, H3-4, CARM1, GABPA, TRRAP, LGALS9, CCT2, KRTAP5-6, H2BC6, DHFR2, ZNG1A, WDR5, SMC2, INCENP, CHAF1A, SRCAP, POLE, BRIX1, TAF6L, ZC3H8, SMARCE1, SBNO1,
PREB, RICTOR, NHP2, HNRNPC, MAU2, GNL2, ALDOA, EIF5, H2BC11, PPP1R7, H4C11, UBQLN4, AKIRIN2, BMI1, ATXN10, ECT2, DDX41, WTAP, ARID1A, DDX3X, ARID4B, RPL27, TMEM183A, YWHAZ, LCE1A,
VCX, AFF1, TAF8, TNPO3, FBXO5, ATP6V1D, DDX24, DCTN3, RPL10, CCT5, UBAP2L, BNIP1, SUPT7L, TAF1A, MASTL, RAMAC, TIMM9, SENP6, POLR3E, AHCY, DDA1, LDHA, NAA10, TRAPPC13, MCM3,
PTBP1, DSCR4, RPE, POLR1A, INTS8, MRPS21, WBP11, POP1, CSNK1A1, MIX23, AP2M1, TSC2, UBA2, TAF5L, NUP214, PGK1, GEMIN2, RFC2, CDC42, NLE1, RARS1, AHCTF1, DROSHA, FDXR, IMMT,
TIMM10, CTAG1B, LSG1, SMG7, KRTAP5-11, NFYB, ANLN, VPS35, VPS33A, UBAP1, CEBPZ, YJU2B, CEP55, ACTR6, NIPBL, POLA1, NMD3, MED7, DNAJC17, ZNF335, PISD, ARHGAP11A, EXOSC5, CNPY2, RIMBP3B,
CLP1, GMNN, SRP68, BCL2, MST1, FMC1-LUC7L2, USP36, FPGS, ELP3, HMGCR, NFKB1, SKP2, SGO1, CIT, WDR25, TERF1, LTV1, SPCS3, CWF19L2, CCNA2, GEMIN7, HTATSF1, TRAPPC5, SETD2, BTAF1,
TMEM258, PPP1R12A, METTL15, POLR3H, MIS18BP1, ALG14, ILF2, DDX23, OSTC, VMP1, IMP4, ZMYND11, CENPC, PRAMEF11, GCSH, HYPK, GINS3, KRTAP5-8, ATRIP, NDUFB3, MED8, NDC1, BET1, KIF14, CIAO2B,
MTA2, METTL14, ABCF1, INO80, RPAP2, SEC63, POLD3, GEMIN8, UTP23, ARID3B, COPS7B, PRPF6, AP2S1, POP7, DHX38, OTOP1, TPI1, RBM42, CINP, RPL37, OSBP, TVP23C, TCF4, SKP1, RMP64,
GRAP, SLC25A38, ISY1, TEX10, SFPQ, EFNA3, UBR4, PRPF39, GPN3, PGM3, SNRPC, USP8, CFAP298, ZNF492, TOR1AIP2, CCT4, PFDN6, TVP23C-CDRT4, TINF2, RPTOR, XRCC3, HSPD1, NOL8, PCF11, MRPL36,
SOS1, UBE2V1, NOP14, CCDC59, VPS39, LAGE3, ZCCHC9, RPAP3, FNTB, ZNF830, RPL7L1, ATP6V0B, RFK, GLRX, RPS2, NOL11, PPP2R3C, CNOT7, SSX4, VIRMA, PHC1, RPN2, CCNF, PRAC1, HNRNPA1,
RAB1B, ARGLU1, MED25, IK, METAP1, CCDC144A, CLDN6, SEC31A, MRGBP, HARS1, CHCHD3, USP10, MRPL17, ARF1, ABT1, FAHD2B, COIL, IKBKB, TTF2, POLR3C, PPP4R2, SIGLEC11, CRLS1, ACLY, VPS41,
NAPG, MNAT1, FLCN, CA5A, POU5F1, CDC6, CENPI, NOL7, VTI1B, ABCB7, GFPT1, EIF3E, INTS5, UPK3BL1, FAM25A, TUBGCP5, COQ2, POTEI, AURKA, GTF2IRD2B, BOP1, UQCRFS1, INTS7, IPO7, SCYL1,
RBSN, CCNL1, SNAPC4, KRTAP4-2, RFT1, ZNHIT6, DONSON, MAD2L1BP, ZWINT, SEM1, COG1, SRPRA, METTL16, ZNF143, KRTAP9-6, ORC4, ACTR1A, EIF2S2, IDI1, HMGCLL1, DDTL, SKA2, SNAPIN, DNAAF10, NOTCH2NLA,
POU5F1B, NBAS, ESS2, CENPQ, INTS3, SETD1B, CMC1, CXXC1, NXT1, ACTB, EAF1, DHX8, KANSL3, ELP4, TGFBRAP1, SDHD, PPP1R8, H2AZ1, AP1S2, TRA2B, THRAP3, TMA16, DGCR8, LIMS3, RPL35A,
AK2, BUB1B, TTK, AKAP17A, PABIR1, PRPF18, FAF2, ALG10B, COX7B, CMTR1, GEMIN6, SYT15, TRIM48, MAD2L2, NPM1, ATP5MG, TMEM69, VHL, CDK12, LAMTOR2, DDX52, ZC3H3, EP300, GOSR2, SNRPA,
CDIN1, NUMA1, POTEE, GPHRA, CDC40, ARFRP1, DAP3, MRPL35, SRRT, RPEL1, C9orf78, AATF, RBMX2, ROCK1, SASS6, HAUS2, FKBP1A, KRTAP5-5, NUP98, YTHDC1, GOLGA8M, CTAGE9, COPS3, GLMN, POU2F1,
NDUFB4, TAF1D, NOL12, SKA1, KCNJ9, BACC1, MZF1, MYL12A, SLBP, FDX2, HYOU1, UGP2, BMS1, DUSP22, RBM39, SDHB, YARS2, SLC39A7, ELP6, EED, URB2, SKA3, PRKD3, SMG5, WDR59,
GTF3A, ZC3H13, GGTLC1, PPP6C, TSEN2, NFE2L3, NOM1, ATP6AP2, HSPA6, HNRNPM, TONSL, FSAF1, GLS, GNL3L, CDAN1, MRPL9, TSLIG1, RNF168, KRT86, THOC6, NDOR1, NSMCE2, LMNA, ZNG1C, TOMM40,
RTF1, IRS2, POTEF, XPO1, NOMO2, KCTD10, TMA7, SF3B1, NUTM2F, KANSL2, KAT7, TIMELESS, PIP5K1A, WAC, MLX, MAGED4, DOT1L, RTRAF, SUGP1, ELP5, NCSTN, SPDYE1, SUGT1, TRIM49D1, FCGR1BP,
EXOC2, STIP1, MED1, HK2, FAM86C1P, NAA30, TAF11, NUP93, RRP36, H2AC6, SPANXA2, ZNF207, PTP4A1, MOB4, CD3D, ACTR3C, TOMM70, HOOK1, EWSR1, SRFBP1, H2BC17, MSTO1, CPSF1, NME2, UNC50,
CRIPTO, KAT6A, KIN, GRWD1, SPRTN, TRIM37, NFATC2IP, CBX3, SUMO1, MMGT1, SLC38A5, NHLRC2, DNAJC8, DDX11, ENO1, PRCC, KDM1A, HSCB, ZMAT2, CCDC12, FECH, FAR2, SSX4B, PPIAL4G, KRTAP4-4,
ATP6V1F, IPPK, ORC1, EIF5B, NMNAT1, LSM6, RRP7A, NCAPD3, TADA1, B3GALNT1, CACTIN, CCM2, EIF4G1, KRTAP5-1, MRGPRX3, SVBP, RNASEK, NUCLEOLIN, ATP6V1C1, RBBP8, PWP1, TCOF1, CEP192, ZBTB38, NUP205,
KRTAP21-1, SAP130, MCPH1, POLR1H, HAPLN2, NOP10, BANP, RPL26L1, PNO1, MRPL37, CITED2, KRTAP4-7, ASH2L, MRPS17, NRDC, DDX39B, NUP35, MAEA, XPOT, INO80B, CD177, RNPS1, UTP11, LYZL2, VPS37A,
UTP25, DNAJC11, RPP30, RFPL4AL1, HSPA5, RPP40, RBM27, ESF1, ATP5MC2, CTR9, EIF3G, NELFE, SOD1, ASCC1, POP4, RBM22, ANAPC11, H2AC11, UQCRQ, H2AC12, YY1, ANKRD36, RTCB, LLPH, SSB,
DEFB103B, KMT2A
